Organism: Homo sapiens
Source: CM4AI KOLF21J CRISPRi Gene Perturbation Atlas, Harmonizome

Up-regulated genes (241):
A3GALT2, AADAT, ABCA5, ABCA9, ABHD10, ACOD1, ADCY6, ADI1, ADIRF, ADRA1B, AKR1B15, ALDH5A1, ALPK2, AMER2, AMN, ANAPC2, ANGPT4, ANGPTL5, ANKMY1, ANKRD23, APLN, APOBEC1, APOL6, AQP1, ASB9,
ATF3, ATG12, B3GNT9, BARX2, BDKRB2, BHMT, BMP3, BTBD9, C8orf48, CACNG8, CAND2, CAPN3, CASQ1, CCN3, CCN5, CELF3, CEP112, CFAP45, CH25H, CIROP, CLCA1, CLEC18B, CLIP4, CLRN1, CNDP1,
CNGB1, CNOT4, CNRIP1, CNTF, COLEC12, CPLX4, CPNE6, CST11, CTRB1, CTRL, CXCR4, CYP3A4, CYP4Z1, DEUP1, DGAT2L6, DMBX1, DSG3, DYTN, EFCAB12, EFCC1, ENDOU, EOMES, ETFA, FABP1, FAM221B,
FBRSL1, FBXO47, FCER1G, FCER2, FGF21, FIGLA, FOXC1, FOXP4, FPR1, FPR2, FXYD3, GBGT1, GBP6, GLI4, GNA15, GOLGA8M, GOLGA8T, GP2, GPR12, GSTM3, H2BC13, H2BC3, HACD1, HACD3, HAS1,
HLX, HM13, HSPBAP1, IDNK, IDO1, IFNGR2, IGF2, IGSF22, IL23A, IL23R, IL33, IMPG1, ITGA10, ITGB6, KBTBD7, KCNA7, KCNJ12, KIF12, KLF2, KLHL34, KMT2D, KPNA6, KRT17, LAMP3, LEF1,
LIMK2, LOC124900192, LRRC19, LRRC31, LRRK2, MAX, MCHR1, METAP1, MMP19, MR1, MS4A12, MYOT, NDUFB6, NDUFS1, NIM1K, NKX6-3, NOG, NR2C2AP, NRG4, NT5DC4, NUPR1, NWD1, NXPE3, ODAD1, OPA1,
OPHN1, OR10A6, OR10AG1, OR11A1, OR52N5, ORAI2, OSR2, P2RY2, PCDHAC2, PCDHB11, PCDHB9, PCDHGA4, PDZD7, PEAR1, PELI1, PLA2G10, PLCD4, PLN, POPDC2, PRKAA2, PRR4, PRSS54, PSCA, PSD2, PTGDR,
PTH1R, PTPN22, RFX7, RIMBP3C, RNF228, RORC, RPS18, RSAD2, RTL9, S100A5, SACK1A, SASH3, SCNN1D, SCUBE2, SEPTIN14, SFT2D2, SHOX2, SIK3, SLC25A38, SLC26A4, SLC28A3, SLC38A10, SLC46A3, SLC5A8, SLC67A1,
SLC6A7, SLC9A2, SLIT2, SLX1B, SMAP2, SMCO3, SMIM41, SOST, SPAAR, SPAG8, SPDYE11, SYN2, TACR2, TBCD, TBXT, TCF7L2, TGM5, TGM6, TH, TIGD3, TIGIT, TMEM132C, TMPRSS12, TNIP3, TPO,
TREML1, TREX2, TSEN34, TTBK1, UBE2A, UPK3A, UROC1, VMA21, WNT11, XAF1, ZNF396, ZNF512B, ZNF648, ZNF703, ZNF750, ZSWIM2

Silenced gene: KCTD1
